CRCGN013_HEPG2_24H:E12
Homo sapiens, Harmonizome dataset Carcinogenome Chemical Perturbation Carcinogenicity Signatures

ethylene thiourea 1.23 um perturbation at 24 h in HEPG2 (Carcinogenome)

Set type: small molecule perturbation
Association: gene-small molecule perturbation associations by differential expression of gene following small molecule perturbation
Measurement: gene expression by L1000 assay

Increased expression (22):
ABCC5 P4HTM HERC6 CARMIL1 CEBPZ UBQLN2 DYRK3 LCN2 SMARCD2 SSBP2 KLHL9 WASF3 GPER1 MX1 HLA-DRA STAP2 PDLIM1 GNA15 PARP2 MCUR1 HEBP1 EGF

Decreased expression (20):
PKIG, CCNB2, TLCD3A, FAIM, DSG2, PLK1, LDHD, ST6GALNAC2, TARBP1, MAPK13, RAI14, GNAS, OXA1L, PPP2R5E, RPS5, WFDC1, EIF5, WDR7, CORT, NRIP1
